Organism: Homo sapiens
Source: Enrichr library LINCS L1000 Chem Pert
Set type: genes differentially expressed after treatment with a drug or compound
Resource: https://clue.io/

Up-regulated or higher (43):
- AAGAB (alpha and gamma adaptin binding protein)
- ADGRE5 (adhesion G protein-coupled receptor E5)
- ARHGAP26 (Rho GTPase activating protein 26)
- ARTN (artemin)
- ATXN3L (ataxin 3 like)
- BCLAF1 (BCL2 associated transcription factor 1)
- C1orf54 (chromosome 1 open reading frame 54)
- CASP1 (caspase 1)
- CBFA2T2 (CBFA2/RUNX1 partner transcriptional co-repressor 2)
- CCNB1 (cyclin B1)
- CDK10 (cyclin dependent kinase 10)
- CHD8 (chromodomain helicase DNA binding protein 8)
- CHRDL1 (chordin like 1)
- COL1A1 (collagen type I alpha 1 chain)
- COL5A3 (collagen type V alpha 3 chain)
- DEXI (Dexi homolog)
- DICER1 (dicer 1, ribonuclease III)
- DSG2 (desmoglein 2)
- EDA (ectodysplasin A)
- ENTPD6 (ectonucleoside triphosphate diphosphohydrolase 6)
- EZH1 (enhancer of zeste 1 polycomb repressive complex 2 subunit)
- GHR (growth hormone receptor)
- GNB5 (G protein subunit beta 5)
- HMBS (hydroxymethylbilane synthase)
- HTR2C (5-hydroxytryptamine receptor 2C)
- KNG1 (kininogen 1)
- LINC00588 (long independently transcribed non-coding RNA 588)
- MOG (myelin oligodendrocyte glycoprotein)
- NOTCH1 (notch receptor 1)
- NRP2 (neuropilin 2)
- NUDT21 (nudix hydrolase 21)
- P2RY13 (purinergic receptor P2Y13)
- PREPL (prolyl endopeptidase like)
- RAB27A (RAB27A, member RAS oncogene family)
- STAMBP (STAM binding protein)
- TBC1D13 (TBC1 domain family member 13)
- TFPI (tissue factor pathway inhibitor)
- TOMM70 (translocase of outer mitochondrial membrane 70)
- UTP14A (UTP14A small subunit processome component)
- XK (X-linked Kx blood group antigen, Kell and VPS13A binding protein)
- ZNF132 (zinc finger protein 132)
- ZNF821 (zinc finger protein 821)
- ZNF83 (zinc finger protein 83)

Down-regulated or lower (90):
AAK1, ABCC5, ACO2, ALMS1, ALX3, ANXA7, AOX1, APMAP, APOL3, APOL5, ARFIP1, ATN1, ATRX, BCR, BUB1, CA4, CALM1, CALU, CAPG, CCL5, CD44, CDC14B, CHCHD7, CHRNA5, CLDN11,
COMMD8, CORO1A, CUL9, DHRS9, DICER1, DNTTIP2, DPP6, EDA2R, EHMT1, EIF4B, ENPP1, FBXO9, FUBP1, GAR1, GMNN, GPAA1, GUCY1B1, GUF1, HCRTR2, HDAC6, HEY1, HLA-DRA, IL13RA1, ITGA8, ITGB2,
ITGB4, KAT6B, KBTBD11, LDLRAP1, LIMCH1, LINC01565, LPGAT1, MFNG, NALF2, NCK2, NPEPL1, PAH, PKLR, REEP4, RMC1, RPA1, RRP1B, RUVBL1, SGF29, SMNDC1, SNHG20, ST7, STK38, STX1A, TGM1,
TGM2, TMEM230, VIPAS39, ZNF783, ZNF839, ZNF84, ZNF93, ZNHIT1, ZNHIT2, ZNHIT3, ZNHIT6, ZNRF4, ZP2, ZPBP, ZRSR2

Set: CPC006 AGS 6H-vx-680-10.0
